# Canrenone

Organism: Homo sapiens
Source: Enrichr library LINCS L1000 Chem Pert Consensus Sigs
Set type: genes differentially expressed after treatment with a drug or compound
Resource: https://maayanlab.cloud/sigcom-lincs/#/Download

Up-regulated or higher (243):
ADAT1, ADH1B, ADH1C, ADH5, ADK, AK4, AKR1C3, ALB, ALG5, ALOX5AP, ANKRD46, ANXA1, AP1S2, AP3S1, APOC2, AQP9, ARHGAP15, ARPC5, ASF1A, ATP5F1C, AURKB, BAALC, BBOX1, BET1, BEX4,
BTG3, CA2, CALML5, CAMK2N1, CASP1, CASP4, CCK, CCL20, CD300A, CD36, CD40, CD69, CDC42, CDC42SE1, CDK1, CDKN3, CDO1, CFLAR, CHCHD2, CHMP1B, CIAO2B, CLDN10, CNIH1, CNN3, COMMD10,
COMMD8, COX7A2L, CPB2, CRABP2, CRIPT, CRK, CRYAB, CRYZ, CSTA, CTSS, CXCL12, CXCL8, CYB5A, DAD1, DCK, DCTN3, DCXR, DEFB1, DKK1, DMAC2L, DNAJB9, DOK5, DUSP22, EFEMP1, EIF3K,
EIF5, EVI2A, F2RL1, FABP7, FGFR3, FGG, FTH1, FTO, GABARAPL2, GABRP, GAMT, GEMIN2, GGH, GNA15, GOLT1B, GPM6B, GPR37, GPX1, GSTM3, GSTO1, GUCY1B1, GUK1, HERPUD1, HIGD1A, HMMR,
HPGD, HSD11B1, ICAM2, IFI44, IFIT3, ITGA4, ITIH2, KMO, KRT10, KRT23, KRT5, LAPTM4B, LIPA, LITAF, LPL, LRIF1, LYPLA1, LYVE1, MAGT1, MARCO, MAT2B, MCTS1, MDFIC, MED28, METRN,
MMD, MME, MOCS2, MOXD1, MPC1, MPHOSPH6, MRPL13, MRPS16, MT1E, MT1HL1, MUC16, MYBPC1, MYL12A, NAT1, NDUFB3, NDUFB5, NDUFB6, NFE2, NLRP2, NPTX2, NQO1, NSG1, NSL1, OXSM, PCK1,
PDZD2, PEA15, PEG3, PEX2, PIP4K2A, PLA2G2A, PLAC8, PLEK, PLIN2, PLIN3, PLK1, PLP1, POLB, POLE2, PON3, POP4, PRDX3, PROM1, PSMA1, PSMA6, PSMD10, PTX3, PUDP, PYCARD, RAB32,
RBM3, RDX, RGCC, RPA3, RPL36, RPRD1A, RPS5, RSL24D1, S100A14, S100A8, S100A9, S100B, S100P, SAMSN1, SAR1B, SCGB1D2, SCGB2A1, SCYL3, SDHAF3, SELL, SERPINA3, SERPINA7, SKAP2, SKP1, SLC15A2,
SLC25A46, SLN, SLPI, SNCA, SNX3, SNX7, SPART, SPON1, SPRED2, SSR2, SST, STK10, STXBP2, SUMO3, TAGLN2, TDO2, TF, TFAP2C, THBS1, TIMM22, TIMM9, TM4SF4, TMEM14B, TMEM165, TMEM45A,
TMEM47, TMSB15A, TMT1A, TNFSF10, TPM4, TRMT2B, TSPAN31, TSPAN6, TTC1, TXNDC9, UGP2, UGT2B28, UXT, VAMP5, VASH2, VPS72, VSIG4, YIPF5

Down-regulated or lower (247):
SYNE2, PPP3CA, MED13L, DNM1, NACC2, VPS13C, SLC35D1, SMAD7, APOLD1, EHD3, CCN2, NOP56, ZCCHC14, ZZEF1, SULT1C2, EIF4G3, RANBP2, COL1A2, CYFIP2, CHAC1, CSRP1, LPAR2, EPHX2, GOLGA8H, SAFB2,
TRPM4, MPRIP, PMP22, ACADVL, TBX3, FARP1, RPA1, USP47, IVD, UPF3B, CHGB, KLK3, TNS1, ATP9A, MAP3K5, MAN2C1, AKAP8L, RPIA, GUSB, DNMT1, GREM1, TARBP1, FUCA1, PGGHG, MFHAS1,
KIAA0930, MTCL1, GDF15, NPTXR, SERPINI1, MAPK8IP3, CALCA, CDH17, P4HTM, BMP2, SFRP4, STK38, PTN, SNRNP70, GRIA2, ITPR3, SPTAN1, OGT, MLEC, TLE2, RGS5, ACIN1, GOLIM4, PARP6, HEPH,
DDX42, HIRA, DEGS1, TRRAP, RALGDS, EIF1AY, LSR, ASNS, TJP2, SIDT2, STK39, KDM5D, INSR, EFNB2, UPF3A, HLA-B, EPB41L3, BTG2, ME3, ARID4B, PCDH9, NTRK2, GALNT11, TSPAN8, BIK,
COL4A1, SUSD6, TXLNA, DDAH1, DCLK1, SOX9, COL14A1, GNA14, OSBPL10, STC1, LAMB2, VEGFA, MMP12, PILRB, EXOC7, MAST2, CD320, TPSAB1, SPOCK1, C2CD5, IGFBP6, PXN, PAN2, EIF5B, ESF1,
CD9, TG, RRBP1, POU2AF1, ATP1A1, ECPAS, PHIP, GNA11, RPS4Y1, MICALL2, RABEP2, NEO1, HNRNPA1, CEACAM5, CBX7, CTBP2, ZDHHC11, MYH11, FAM50A, ANKRD10, NR4A2, SNX1, SOBP, RELB, LAMA5,
TFF3, CSGALNACT1, ALDH1A1, CTSK, IGFBP5, TPSB2, ABCC5, COL6A3, GALNT7, BAZ2B, TENM1, LRP4, WDR6, COL3A1, PLA2G7, RETREG2, CADM1, INHBA, PRKCZ, NR4A1, ENTPD4, AMACR, PCP4, KIF13B, GEM,
HOXC6, MGP, SLC36A1, GRAMD4, MKRN1, CPB1, DDX5, NPIPA1, AKAP8, PLXNA1, HERC2, NASP, LGR5, GLG1, GPRC5A, POSTN, TIMELESS, RASA4, DDX3Y, GOLGA8A, DHX30, KANK2, PDGFRL, ACO2, MICAL1,
HECTD4, APLP2, STK25, PPFIA1, JAG1, COL9A2, PLCB3, PARM1, NID2, CDH1, BHLHE41, MLPH, PNISR, MICAL2, VAMP1, TNFRSF25, EPB41L2, TFF1, FBLN1, AGR2, SAT1, PTCH1, PLEKHA5, SPATA20, MAP7,
LIPG, LAMB1, RET, PNN, MET, COL16A1, MSMB, NELL2, RBM10, ATP8A1, COL15A1, COL5A2, CACNA1D, SYT1, TAP1, DPYSL3, LEF1, SLC7A5, NKTR, CDK5RAP3, KLK2, CCNL2
